CPC006 SW948 6H-bx-795-10.0
Homo sapiens, Enrichr library LINCS L1000 Chem Pert

Set type: genes differentially expressed after treatment with a drug or compound
Resource: https://clue.io/

Up-regulated or higher (59):
- DNAI2 (dynein axonemal intermediate chain 2)
- CLDN7 (claudin 7)
- CDT1 (chromatin licensing and DNA replication factor 1)
- PMP22 (peripheral myelin protein 22)
- CREB1 (cAMP responsive element binding protein 1)
- CARMIL1 (capping protein regulator and myosin 1 linker 1)
- BCAP29 (B cell receptor associated protein 29)
- APEH (acylaminoacyl-peptide hydrolase)
- CCKAR (cholecystokinin A receptor)
- ATP6V1E1 (ATPase H+ transporting V1 subunit E1)
- TRIM13 (tripartite motif containing 13)
- HSD17B11 (hydroxysteroid 17-beta dehydrogenase 11)
- ATP6V0A1 (ATPase H+ transporting V0 subunit a1)
- OGT (O-linked N-acetylglucosamine (GlcNAc) transferase)
- AKT1 (AKT serine/threonine kinase 1)
- ESR1 (estrogen receptor 1)
- CERS4 (ceramide synthase 4)
- CRBN (cereblon)
- CAPG (capping actin protein, gelsolin like)
- ASB4 (ankyrin repeat and SOCS box containing 4)
- STUB1 (STIP1 homology and U-box containing protein 1)
- DCAF11 (DDB1 and CUL4 associated factor 11)
- CHML (CHM like Rab escort protein)
- CGGBP1 (CGG triplet repeat binding protein 1)
- ASMT (acetylserotonin O-methyltransferase)
- IL17RC (interleukin 17 receptor C)
- EPS8L1 (EPS8 signaling adaptor L1)
- GPR22 (G protein-coupled receptor 22)
- STUM (stum, mechanosensory transduction mediator homolog)
- CDKN2D (cyclin dependent kinase inhibitor 2D)
- DNASE1L1 (deoxyribonuclease 1 like 1)
- ADH5 (alcohol dehydrogenase 5 (class III), chi polypeptide)
- HLTF (helicase like transcription factor)
- ATXN10 (ataxin 10)
- HEBP1 (heme binding protein 1)
- ERLIN1 (ER lipid raft associated 1)
- ANO2 (anoctamin 2)
- HEMK1 (HemK methyltransferase 1, mitochondrial release factors N(5)-glutamine)
- ARHGAP28 (Rho GTPase activating protein 28)
- PHKB (phosphorylase kinase regulatory subunit beta)
- BNIP3L (BCL2 interacting protein 3 like)
- KXD1 (KxDL motif containing 1)
- CDHR1 (cadherin related family member 1)
- RAP1GAP (RAP1 GTPase activating protein)
- GYS1 (glycogen synthase 1)
- HLF (HLF transcription factor, PAR bZIP family member)
- BABAM2 (BRISC and BRCA1 A complex member 2)
- CENPS (centromere protein S)
- BBS4 (Bardet-Biedl syndrome 4)
- APOE (apolipoprotein E)
- LPAL2 (lipoprotein(a) like 2 (pseudogene))
- CCNC (cyclin C)
- FZD1 (frizzled class receptor 1)
- INPP5K (inositol polyphosphate-5-phosphatase K)
- ARID5B (AT-rich interaction domain 5B)
- PKP3 (plakophilin 3)
- CELF2 (CUGBP Elav-like family member 2)
- ENDOU (endonuclease, poly(U) specific)
- GFAP (glial fibrillary acidic protein)

Down-regulated or lower (36):
- ABCC6 (ATP binding cassette subfamily C member 6)
- AKTIP (AKT interacting protein)
- BAD (BCL2 associated agonist of cell death)
- BMAL1 (basic helix-loop-helix ARNT like 1)
- BTN3A1 (butyrophilin subfamily 3 member A1)
- C2CD2 (C2 calcium dependent domain containing 2)
- CD36 (CD36 molecule (CD36 blood group))
- CTTN (cortactin)
- DAXX (death domain associated protein)
- GALNT10 (polypeptide N-acetylgalactosaminyltransferase 10)
- GSTZ1 (glutathione S-transferase zeta 1)
- HGF (hepatocyte growth factor)
- IL1R1 (interleukin 1 receptor type 1)
- KAT8 (lysine acetyltransferase 8)
- KATNA1 (katanin catalytic subunit A1)
- NPEPL1 (aminopeptidase like 1)
- OXCT1 (3-oxoacid CoA-transferase 1)
- PKLR (pyruvate kinase L/R)
- POLR1HASP (POLR1H antisense, pseudogene)
- PXN (paxillin)
- REEP4 (receptor accessory protein 4)
- RPA1 (replication protein A1)
- RREB1 (ras responsive element binding protein 1)
- SOX11 (SRY-box transcription factor 11)
- TMCO1 (transmembrane and coiled-coil domains 1)
- TRIB1 (tribbles pseudokinase 1)
- ZNF839 (zinc finger protein 839)
- ZNF84 (zinc finger protein 84)
- ZNF93 (zinc finger protein 93)
- ZNHIT1 (zinc finger HIT-type containing 1)
- ZNRF4 (zinc and ring finger 4)
- ZP2 (zona pellucida glycoprotein 2)
- ZPBP (zona pellucida binding protein)
- ZRSR2 (zinc finger CCCH-type, RNA binding motif and serine/arginine rich 2)
- ZZEF1 (zinc finger ZZ-type and EF-hand domain containing 1)
- ZZZ3 (zinc finger ZZ-type containing 3)
